Gene set: LJP005 SKBR3 24H-NVP-AUY922-1.11
Species: Homo sapiens
Database: Enrichr library LINCS L1000 Chem Pert
Set type: genes differentially expressed after treatment with a drug or compound
Resource: https://clue.io/

Up-regulated or higher (102):
- ATP5MC2 (ATP synthase membrane subunit c locus 2)
- RRAGD (Ras related GTP binding D)
- PRRG1 (proline rich and Gla domain 1)
- AFF1 (ALF transcription elongation factor 1)
- VAV3 (vav guanine nucleotide exchange factor 3)
- MFAP3L (microfibril associated protein 3 like)
- PIK3R4 (phosphoinositide-3-kinase regulatory subunit 4)
- GUCY1A1 (guanylate cyclase 1 soluble subunit alpha 1)
- ENPP2 (ectonucleotide pyrophosphatase/phosphodiesterase 2)
- N4BP2L2 (NEDD4 binding protein 2 like 2)
- RTCA (RNA 3'-terminal phosphate cyclase)
- TOB1 (transducer of ERBB2, 1)
- FAM13A (family with sequence similarity 13 member A)
- ACSM3 (acyl-CoA synthetase medium chain family member 3)
- ST13 (ST13 Hsp70 interacting protein)
- GSTM3 (glutathione S-transferase mu 3)
- PDZK1 (PDZ domain containing 1)
- EIF4A2 (eukaryotic translation initiation factor 4A2)
- EGFR (epidermal growth factor receptor)
- HSPA2 (heat shock protein family A (Hsp70) member 2)
- HSP90AB1 (heat shock protein 90 alpha family class B member 1)
- NR2F2 (nuclear receptor subfamily 2 group F member 2)
- PPID (peptidylprolyl isomerase D)
- THUMPD1 (THUMP domain 1 NAT10 acetyltransferase adaptor)
- IGBP1 (immunoglobulin binding protein 1)
- ALDH8A1 (aldehyde dehydrogenase 8 family member A1)
- SCGB2A2 (secretoglobin family 2A member 2)
- BDH2 (3-hydroxybutyrate dehydrogenase 2)
- RNASE6 (ribonuclease A family member 6)
- BEX3 (brain expressed X-linked 3)
- MME (membrane metalloendopeptidase)
- MED23 (mediator complex subunit 23)
- DLG5 (discs large MAGUK scaffold protein 5)
- HMGCS2 (3-hydroxy-3-methylglutaryl-CoA synthase 2)
- NUDT9 (nudix hydrolase 9)
- MAL (mal, T cell differentiation protein (MAL blood group))
- HSPA1A (heat shock protein family A (Hsp70) member 1A)
- TBC1D4 (TBC1 domain family member 4)
- BAG3 (BAG cochaperone 3)
- CTR9 (CTR9 component of Paf1/RNA polymerase II complex)
- CCDC28A (coiled-coil domain containing 28A)
- COL4A3 (collagen type IV alpha 3 chain)
- ECHDC2 (enoyl-CoA hydratase domain containing 2)
- KLHL24 (kelch like family member 24)
- GPNMB (glycoprotein nmb)
- TFAP2B (transcription factor AP-2 beta)
- DNAJB1 (DnaJ heat shock protein family (Hsp40) member B1)
- EGF (epidermal growth factor)
- PRAME (PRAME nuclear receptor transcriptional regulator)
- IGFBP7 (insulin like growth factor binding protein 7)
- SELENOP (selenoprotein P)
- HSP90B1 (heat shock protein 90 beta family member 1)
- PFDN5 (prefoldin subunit 5)
- RHOBTB3 (Rho related BTB domain containing 3)
- ZNF292 (zinc finger protein 292)
- SNHG32 (small nucleolar RNA host gene 32)
- CRYZ (crystallin zeta)
- SCGB1D2 (secretoglobin family 1D member 2)
- FXR1 (FMR1 autosomal homolog 1)
- COBL (cordon-bleu WH2 repeat protein)
- WSB1 (WD repeat and SOCS box containing 1)
- FGFR2 (fibroblast growth factor receptor 2)
- HAL (histidine ammonia-lyase)
- HSPH1 (heat shock protein family H (Hsp110) member 1)
- DDAH1 (dimethylarginine dimethylaminohydrolase 1)
- RPL22 (ribosomal protein L22)
- HSPA8 (heat shock protein family A (Hsp70) member 8)
- ACSL3 (acyl-CoA synthetase long chain family member 3)
- HSPD1 (heat shock protein family D (Hsp60) member 1)
- DEFB1 (defensin beta 1)
- RPL31 (ribosomal protein L31)
- GOLGB1 (golgin B1)
- OSBPL9 (oxysterol binding protein like 9)
- EIF2S3 (eukaryotic translation initiation factor 2 subunit gamma)
- HSPA4L (heat shock protein family A (Hsp70) member 4 like)
- KLK11 (kallikrein related peptidase 11)
- NFAT5 (nuclear factor of activated T cells 5)
- LDHB (lactate dehydrogenase B)
- TOM1L1 (target of myb1 like 1 membrane trafficking protein)
- CIAO3 (cytosolic iron-sulfur assembly component 3)
- EIF4B (eukaryotic translation initiation factor 4B)
- RELN (reelin)
- CLDN8 (claudin 8)
- BTG1 (BTG anti-proliferation factor 1)
- MARF1 (meiosis regulator and mRNA stability factor 1)
- ANO1 (anoctamin 1)
- CAT (catalase)
- CSRP2 (cysteine and glycine rich protein 2)
- SLC6A14 (solute carrier family 6 member 14)
- C1orf54 (chromosome 1 open reading frame 54)
- CPVL (carboxypeptidase vitellogenic like)
- ZKSCAN1 (zinc finger with KRAB and SCAN domains 1)
- SPP1 (secreted phosphoprotein 1)
- AKAP9 (A-kinase anchoring protein 9)
- IGFBP4 (insulin like growth factor binding protein 4)
- RCN1 (reticulocalbin 1)
- TOMM34 (translocase of outer mitochondrial membrane 34)
- CLGN (calmegin)
- CCNG1 (cyclin G1)
- GRB14 (growth factor receptor bound protein 14)
- BTN3A2 (butyrophilin subfamily 3 member A2)
- OGDHL (oxoglutarate dehydrogenase L)

Down-regulated or lower (73):
BHLHE41, EIF4EBP1, TWF2, FABP5, LRP10, ACAT2, NQO1, MICAL2, SLC39A14, ID1, PYCR1, RPS4Y1, THBS1, CDC25A, MYBL2, POLE2, FKBP11, ABCB6, CDC45, CCL2, DTL, CKLF, LRRC17, TGFBI, CXCL5,
AMDHD2, LRP8, ABCC3, DHRS2, ID2, PRKCD, GNAS, PXMP2, LMCD1, IKBKE, BTG2, SLC7A11, SPARC, IFRD2, TUBA4A, TUBB2A, PLN, EIF5A, AMIGO2, DPYSL3, MMD, PNP, JAG1, HNRNPAB, BMP2,
TLR4, TM4SF1, INHBA, SRM, LMO3, CILP, RUNX3, IL1R2, BGN, SRPX, FRZB, EML3, IER3, SNAI2, RELB, FILIP1L, OSBPL10, RFTN1, DDX3Y, NFKBIA, CORO1A, SERPINE1, HBB
